Organism: Homo sapiens
Source: Enrichr library LINCS L1000 Chem Pert
Set type: genes differentially expressed after treatment with a drug or compound
Resource: https://clue.io/

Up-regulated or higher (63):
ACTB ADCY2 ALG12 APBB1 B3GALT2 BCL2 BCR BMP7 C5 CA4 CADM4 CCL5 CD3E CDC40 CETN2 CHRNG CRYGB CTBP2 DBI DDX4 EHMT1 EPHA3 ERG ESS2 GNAS
GPATCH1 GTSE1 HDAC6 HERPUD1 HLA-DMA HNRNPH2 HSD17B11 HTR5A IKBKB IKBKE IMPG1 ITCH KAT8 KCTD5 KDELR2 LINC01565 LRIT1 MBNL1 NFKBIE NPAS2 NPR1 NUP62 PC PIGV PROM1
PTGDR RAP1GAP SF1 SH3BP5 SLC14A2 SYK TBC1D1 TBXA2R TGFB2 TSKU WASHC3 ZNF451 ZNF512B

Down-regulated or lower (51):
GOLPH3, GAPDH, C6orf62, IL17RC, EPHB2, COMT, COCH, BLNK, ZWILCH, ZWINT, NCR1, CHIC2, TP53BP1, LILRB3, ITGB5, NUS1P3, ZNF821, CCNC, FOXM1, DHX38, PTPRF, SPAG7, CACNA1I, ECI2, HESX1,
COPE, ZXDB, ERG28, TAF1A, DLGAP2, RAD50, CALM1, MAPKAPK2, BBS7, NAV2, NUBP2, EIF3H, ZXDC, APIP, RECK, GTF2E2, CHML, NOLC1, APOE, BLOC1S1, AKTIP, TMEM267, ADCK2, ATP5MJ, ZNF83,
GPRASP3

Gene list: CPC002 HA1E 6H-mebendazole-10.0
